Organism: Homo sapiens
Source: Enrichr library LINCS L1000 Chem Pert
Set type: genes differentially expressed after treatment with a drug or compound
Resource: https://clue.io/

Up-regulated or higher (26):
- AKIRIN2-AS1
- MCTP1 (multiple C2 and transmembrane domain containing 1)
- FOXM1 (forkhead box M1)
- CBLL1 (Cbl proto-oncogene like 1)
- DIAPH1 (diaphanous related formin 1)
- PDLIM2 (PDZ and LIM domain 2)
- CUL9 (cullin 9)
- IMPG1 (interphotoreceptor matrix proteoglycan 1)
- ALPG (alkaline phosphatase, germ cell)
- AKR1A1 (aldo-keto reductase family 1 member A1)
- ACKR4 (atypical chemokine receptor 4)
- TPI1 (triosephosphate isomerase 1)
- CD80 (CD80 molecule)
- POU3F2 (POU class 3 homeobox 2)
- COX7B (cytochrome c oxidase subunit 7B)
- COX7A2 (cytochrome c oxidase subunit 7A2)
- SFN (stratifin)
- TAF7L (TATA-box binding protein associated factor 7 like)
- CEP104 (centrosomal protein 104)
- ZWINT (ZW10 interacting kinetochore protein)
- KIAA0319L (KIAA0319 like)
- ATG4A (autophagy related 4A cysteine peptidase)
- FGFR4 (fibroblast growth factor receptor 4)
- ANKRA2 (ankyrin repeat family A member 2)
- EMILIN1 (elastin microfibril interfacer 1)
- ECPAS (Ecm29 proteasome adaptor and scaffold)

Down-regulated or lower (59):
AASDHPPT, ACAA2, ADAM17, AKAP8L, ALOX5AP, ANO2, AP1M2, ARID4B, BTF3, CAPZA2, CARHSP1, CASP2, CCDC40, CCDC81, CCHCR1, CD7, CENPS, CISD1, CLU, COPZ1, CSGALNACT2, DCPS, DDX19A, DHRS2, DLEC1,
DLG1, DNAI2, DSCR4, EBP, EHD2, ENSA, FAM131B, FRMPD1, FUBP1, GATA4, GRM2, HADHB, HGF, HK1, HMGCR, IGHM, KBTBD2, KRT5, LSR, MAPKAPK5, MELK, MIA2, POLE2, RAB11B, RAI14,
REEP4, SGCB, SMYD3, TICAM1, TMCO1, TXNRD1, UFM1, XK, ZNF586

Set: CPD001 MCF7 6H-zoxazolamine-10.0
